Gene set: Pyridoxine (hydrochloride)_NCI-H2347
Species: Homo sapiens
Database: Harmonizome dataset Tahoe Therapeutics Tahoe 100M Perturbation Atlas
Description: Pyridoxine (hydrochloride) perturbation in NCI-H2347 cell line (Tahoe Therapeutics)
Set type: drug perturbation
Association: gene-drug perturbation associations by differential expression of gene following drug perturbation
Measurement: gene expression by RNA-seq

Increased expression (100):
- ITGA2 (integrin subunit alpha 2)
- IGFBP3 (insulin like growth factor binding protein 3)
- LMO7 (LIM domain 7)
- DSPP (dentin sialophosphoprotein)
- LAMC2 (laminin subunit gamma 2)
- FBXO32 (F-box protein 32)
- MAP1B (microtubule associated protein 1B)
- INPP4B (inositol polyphosphate-4-phosphatase type II B)
- CTSB (cathepsin B)
- LPP (LIM domain containing preferred translocation partner in lipoma)
- MYH9 (myosin heavy chain 9)
- YWHAZ (tyrosine 3-monooxygenase/tryptophan 5-monooxygenase activation protein zeta)
- TM4SF1 (transmembrane 4 L six family member 1)
- CALM2 (calmodulin 2)
- STAT1 (signal transducer and activator of transcription 1)
- IFI27 (interferon alpha inducible protein 27)
- UBC (ubiquitin C)
- SOX4 (SRY-box transcription factor 4)
- MACF1 (microtubule actin crosslinking factor 1)
- SMURF1 (SMAD specific E3 ubiquitin protein ligase 1)
- EXT1 (exostosin glycosyltransferase 1)
- PARP14 (poly(ADP-ribose) polymerase family member 14)
- AHNAK2 (AHNAK nucleoprotein 2)
- FTL (ferritin light chain)
- TXNIP (thioredoxin interacting protein)
- PGBD5 (piggyBac transposable element derived 5)
- RNF213 (ring finger protein 213)
- MACC1 (MET transcriptional regulator MACC1)
- AHNAK (AHNAK nucleoprotein)
- SEMA3B (semaphorin 3B)
- IFI6 (interferon alpha inducible protein 6)
- MX1 (MX dynamin like GTPase 1)
- DDX60L (DExD/H-box 60 like)
- SAMD4A (sterile alpha motif domain containing 4A)
- WSB1 (WD repeat and SOCS box containing 1)
- RAI14 (retinoic acid induced 14)
- RAB11FIP1 (RAB11 family interacting protein 1)
- MX2 (MX dynamin like GTPase 2)
- RALGPS2 (Ral GEF with PH domain and SH3 binding motif 2)
- PLEC (plectin)
- ERBIN (erbb2 interacting protein)
- H1-0 (H1.0 linker histone)
- ATP2B4 (ATPase plasma membrane Ca2+ transporting 4)
- GOLGB1 (golgin B1)
- DDX60 (DExD/H-box helicase 60)
- SP100 (SP100 nuclear body protein)
- TNFRSF21 (TNF receptor superfamily member 21)
- P4HA1 (prolyl 4-hydroxylase subunit alpha 1)
- GAPDH (glyceraldehyde-3-phosphate dehydrogenase)
- PLEKHA5 (pleckstrin homology domain containing A5)
- ETV6 (ETS variant transcription factor 6)
- BPTF (bromodomain PHD finger transcription factor)
- CSTB (cystatin B)
- MYO6 (myosin VI)
- TPM4 (tropomyosin 4)
- IFIT3 (interferon induced protein with tetratricopeptide repeats 3)
- SVIL (supervillin)
- LIMCH1 (LIM and calponin homology domains 1)
- ABCA1 (ATP binding cassette subfamily A member 1)
- CD44 (CD44 molecule (IN blood group))
- SPATS2L (spermatogenesis associated serine rich 2 like)
- NSMCE2 (NSE2 SUMO ligase component of SMC5/6 complex)
- CTSS (cathepsin S)
- EIF2AK2 (eukaryotic translation initiation factor 2 alpha kinase 2)
- NR3C2 (nuclear receptor subfamily 3 group C member 2)
- RASAL2 (RAS protein activator like 2)
- MAP3K13 (mitogen-activated protein kinase kinase kinase 13)
- IFIT1 (interferon induced protein with tetratricopeptide repeats 1)
- IFI16 (interferon gamma inducible protein 16)
- ARHGAP5 (Rho GTPase activating protein 5)
- DYNC1H1 (dynein cytoplasmic 1 heavy chain 1)
- ZBTB20 (zinc finger and BTB domain containing 20)
- SRRM2 (serine/arginine repetitive matrix 2)
- EGFR (epidermal growth factor receptor)
- CSNK1A1 (casein kinase 1 alpha 1)
- TPM3 (tropomyosin 3)
- BAZ2B (bromodomain adjacent to zinc finger domain 2B)
- PPP2R3A (protein phosphatase 2 regulatory subunit B''alpha)
- DST (dystonin)
- BAZ1A (bromodomain adjacent to zinc finger domain 1A)
- ENO2 (enolase 2)
- SIPA1L1 (signal induced proliferation associated 1 like 1)
- RAB27B (RAB27B, member RAS oncogene family)
- MSN (moesin)
- JUP (junction plakoglobin)
- SAMD12 (sterile alpha motif domain containing 12)
- MKI67 (marker of proliferation Ki-67)
- MYO5B (myosin VB)
- FNBP4 (formin binding protein 4)
- ARHGEF3 (Rho guanine nucleotide exchange factor 3)
- BMPR2 (bone morphogenetic protein receptor type 2)
- RBM47 (RNA binding motif protein 47)
- OSMR (oncostatin M receptor)
- BCL2L1 (BCL2 like 1)
- ENO1 (enolase 1)
- ANKRD36C (ankyrin repeat domain 36C)
- ATXN1 (ataxin 1)
- EPCAM (epithelial cell adhesion molecule)
- OAS3 (2'-5'-oligoadenylate synthetase 3)
- TMSB4X (thymosin beta 4 X-linked)

Decreased expression (100):
HSPA5 FN1 NDRG1 HSP90B1 FNDC3B TSC22D2 NAMPT PABPC1 HMGA1 GRB10 MARCHF6 RPL35A KMT2E RBPJ ASPH POTEF FXR1 TFG RNF145 FAM13A RAD21 DYRK1A DHX15 USP3 BHLHE40
SLC38A1 CDC73 ZFAND3 FAM3C TMSB10 RBM39 RPL34 SPAG9 RPLP1 ABTB2 MATR3 ZNF292 RACK1 GOLGA4 ARID4B RPL9 GNAS GARS1 RPL30 UBA6 ALCAM NAP1L1 MAL2 NFKBIA PRRC1
RPS23 SDC4 RLF S100A6 MBOAT2 TOP1 SCD ANXA5 PDLIM5 RYBP ERO1A QKI MIS18BP1 RPL11 HNRNPD CCNL1 WAC TAF1D CDK17 BTAF1 NUCKS1 NFKBIZ GPBP1 SLC5A3 ADAM9
FHIP1A EIF3E DCBLD2 SREK1 EPS8 RAB1A AZIN1 GBE1 LDHA DSCAM LMAN1 UBE2D3 MAP4K5 RPS24 ELL2 HNRNPA2B1 HMGB2 G2E3 ZFP36L1 NUP58 SSBP2 CD109 MSMO1 PLAU RPS8
